# RPP38

Organism: Homo sapiens
Source: CM4AI KOLF21J CRISPRi Gene Perturbation Atlas, Harmonizome

Up-regulated genes (476):
TCFL5, VIPR2, NICN1, REPS2, AIFM2, ACSM3, SLC2A14, ELF2, PPFIA4, APOBEC3H, GGT1, STAT2, ADAMTSL1, CIMAP1D, NOS1, CLCNKB, LCP2, INSM1, CNTN6, LRMDA, CD4, LOC124902436, SMOX, UPRT, CHCHD1,
C17orf107, CABP1, ZNF747, FES, MAGEL2, CNGA4, CYTIP, CNTD1, FANK1, WNT5B, PABPC1L2A, CAV3, CHMP1A, MRPS27, EPS8L3, IRAK2, DENND6B, MICOS10-NBL1, SLC11A1, SENP8, ANO1, PMP22, PASK, MAU2, ZNF334,
PZP, ANAPC7, TMEM184A, TRIM7, TIPIN, ADGRG6, TCIRG1, EMC4, TFEB, CACNG5, MPND, TMEM81, IRF6, CCDC102B, WFDC10B, PABPC4L, TRAK2, FCMR, ELAVL3, ALKAL1, C2orf92, STK17B, MGAT5B, LRRC7, RASEF,
H6PD, C19orf44, ZNF554, LHX4, ZNF155, HFE, APBB1, TNFSF11, CNR1, TIPRL, PPM1H, PPP1R3C, POU5F2, PPP1R1B, MOB2, INTS8, CMAS, SEMA3D, KCNAB2, AKAP5, RIT2, DCTN1, ALDH4A1, FCHO2, GDPD4,
CYP3A43, NCR1, MSANTD7, CABYR, NFKBIB, ZNF517, GPRASP1, TTYH2, PATL2, CLUH, ZNF804A, PCDHGA5, SLC67A1, NPHS1, ALPG, NSUN5, DOK1, GAL3ST4, FBXO10, EFCAB7, AGBL5, NAGPA, PHYHD1, KLHL11, CEP126,
ALG10, CNEP1R1, ERI2, PDGFRA, FGF14, CDC20B, ABCB6, EID2B, BTG2, ODAD4, ADH4, YPEL4, CCER2, CCK, HDAC11, RAPGEF4, CNTNAP3B, IL20RA, HIP1R, KIF24, NAGS, PPP1R15A, GRID2IP, SNORC, PEX39,
ZSCAN16, SYMPK, CRACDL, ZNF772, EPOR, FRMPD3, GADD45B, MAP3K8, SPINK1, CIMIP5, DHDH, LRRC61, ZNF546, GARIN5A, UNC119, VPS11, SLC30A1, DUSP15, TNFSF4, LSMEM2, SUN1, IFIT2, BAIAP2, IFIT5, AOC1,
C1orf53, EDEM1, RHBDF1, C10orf143, CRIPTO3, ZNF287, SIK1, SLC33A1, ZNF572, ZNF845, ZFX, SH2D7, SKIC2, LZTR1, CPXM1, EFNA1, EIF5A2, H2BC13, MED26, ZNF619, OLFML1, NBPF3, MPPED1, C1QTNF1, C7orf33,
MYG1, GPATCH3, JAK3, RTN4RL1, LIPE, BFSP1, YARS1, TMEM131L, SLC4A5, ABCG2, DHRS13, MPDU1, ARHGAP20, MTCP1, ENG, TCF19, H2BC26, ZBTB24, RPP14, CMTM6, VPS37D, ANKRD35, FNDC10, SMIM31, MUC3A,
RASSF7, ADORA2A, RHBDL3, GDPD2, FRMD4A, MAPK8IP1, SULT1C2, JPH2, CHADL, MYOCD, NOTCH2NLA, RHD, METTL24, ZNF18, WFIKKN1, ZNF668, N4BP3, SMN2, DPP9, DEPDC7, SCN2A, CRIP3, C12orf42, TRPM2, MAN2A1,
PRPSAP2, MMP25, FMN2, FCHSD1, SLC60A1, TOMM40L, ABLIM2, SSPN, RAB19, NPW, NRIP2, FKBP7, SLC16A13, CFAP91, SRXN1, CAMK1, DYNC1H1, TMCC3, IL17D, TFAP2E, TTPAL, TMEM220, CFAP410, SAMHD1, SLC22A5,
TTC32, ARMC12, RGPD5, GPSM1, SLC2A11, SPTLC3, NCAN, CA11, CCDC102A, CHRNB1, ZBTB25, SNX14, RGMA, TXLNB, DAO, ZNF610, EIF3B, CD79B, AGBL2, CKB, ZNF182, CA4, SELENBP1, GEMIN4, RPL3L,
RGPD4, FOXO3B, ABITRAM, CHAC1, SLC7A14, POLDIP2, ELFN1, LHCGR, ALDH1L1, ZNF335, SUSD3, ANKEF1, ADHFE1, RAB37, HHIPL1, NAA80, TMEM132D, SLC25A10, ABCD1, TOE1, TSLIG3C, GNGT2, ADCY6, CCDC146, PIGT,
OSBPL7, FAAP100, SYNM, INO80B, ARMC7, PRDM1, ABHD1, IL17C, SCN7A, ASXL1, FAM13A, TSSK6, MAB21L1, IZUMO3, KCTD11, AEBP2, HAS2, PKD2L2, NCEH1, MAGEA4, GSTM3, SNTB1, GPD1L, SLAIN2, ZNF211,
IFIH1, LIN28A, TAFA1, TGFA, OOSP3, CALB2, GGACT, ZNF701, PDGFRB, TMEM175, NRSN1, PCDHGA10, CYP27A1, CD200R1L, RASSF2, ATP13A1, ACTL8, ANKRD7, NPFFR2, ZNF548, FIBCD1, ADAM12, NOL3, FZR1, ZNF205,
FAM163B, ZNF653, SHCBP1, KCNAB1, AHRR, B3GALNT1, PHKG1, RASL11B, HMGCLL1, GRAPL, VAMP5, PPP1R1C, SMAP1, IBA57, HEXIM2, TBL2, ZBTB4, KLC4, SLC41A2, ZNF865, CAPN12, TTC7B, ANXA1, ARHGAP9, CTRL,
ERH, SPEF2, PER1, SPIN2A, AEBP1, RIMS3, TSPAN11, TRPT1, FOXJ3, PIP4K2A, TTC33, GBA1, CTC1, ABCA2, DNAH7, HDHD3, RHBDL1, PNPLA5, SNX18, FBXL16, ARHGAP30, SLC8A3, ZNF641, CFAP141, TCEAL7,
RPL4, PIGO, ABCA13, ABHD11, KCNIP3, SLC44A3, IL2RB, C7orf25, PARP9, COLGALT2, GLP1R, LRRTM3, OAS3, LEMD1, PTCH2, MUC5B, FSD2, TCAF2, H2BC18, CYP26A1, SYNPO, EEF1A2, CENPVL3, IGSF10, DNAJC28,
ASAH2B, PRIMA1, DGKA, ADAM22, SSC5D, NNAT, TYK2, TGDS, WDR31, GAS2L1, PDGFB, KIFAP3, GYPB, SLC10A3, PRXL2B, TXK, COL17A1, PDE6B, GPX3, SLC39A5, PCDH19, AMOT, EPHX4, L3HYPDH, MFSD6,
ZNF860
